Gene set: 6hr acetaminophen
Species: Rattus norvegicus
Database: Enrichr library TG GATES 2020
Set type: genes differentially expressed in rat or human cells and tissues after a compound
Resource: https://toxico.nibiohn.go.jp/english/

Genes (122):
- Abcg2 (ATP binding cassette subfamily G member 2)
- Acsl3 (acyl-CoA synthetase long-chain family member 3)
- Actn1 (actinin, alpha 1)
- Adamts7 (ADAM metallopeptidase with thrombospondin type 1 motif, 7)
- Adh4 (alcohol dehydrogenase 4 (class II), pi polypeptide)
- Afp (alpha-fetoprotein)
- Akr1c1 (aldo-keto reductase family 1, member C1)
- Akr1c12 (aldo-keto reductase family 1, member C12)
- Alox15 (arachidonate 15-lipoxygenase)
- Aqp1 (aquaporin 1)
- Arhgap32 (Rho GTPase activating protein 32)
- Asf1a (anti-silencing function 1A histone chaperone)
- Atf4 (activating transcription factor 4)
- Atp1b1 (ATPase Na+/K+ transporting subunit beta 1)
- Avpr1a (arginine vasopressin receptor 1A)
- Ccar1 (cell division cycle and apoptosis regulator 1)
- Ccna2 (cyclin A2)
- Ccnd1 (cyclin D1)
- Ccnl2 (cyclin L2)
- Chac1 (ChaC glutathione-specific gamma-glutamylcyclotransferase 1)
- Cirbp (cold inducible RNA binding protein)
- Cyp17a1 (cytochrome P450, family 17, subfamily a, polypeptide 1)
- Cyp51 (cytochrome P450, family 51)
- Cyp7a1 (cytochrome P450 family 7 subfamily A member 1)
- Deptor (DEP domain containing MTOR-interacting protein)
- Dhcr7 (7-dehydrocholesterol reductase)
- Dnal1 (dynein, axonemal, light chain 1)
- Ect2 (epithelial cell transforming 2)
- Eef2k (eukaryotic elongation factor-2 kinase)
- Elapor1 (endosome-lysosome associated apoptosis and autophagy regulator 1)
- Fabp12 (fatty acid binding protein 12)
- Fabp7 (fatty acid binding protein 7)
- Fam72a (family with sequence similarity 72, member A)
- Faxdc2 (fatty acid hydroxylase domain containing 2)
- Fchsd2 (FCH and double SH3 domains 2)
- Fdft1 (farnesyl diphosphate farnesyl transferase 1)
- Fdps (farnesyl diphosphate synthase)
- Fgf21 (fibroblast growth factor 21)
- Gadd45a (growth arrest and DNA-damage-inducible, alpha)
- Gbp7 (guanylate binding protein 7)
- Gldc (glycine decarboxylase)
- Got1 (glutamic-oxaloacetic transaminase 1)
- Gpcpd1 (glycerophosphocholine phosphodiesterase 1)
- Gprc5c (G protein-coupled receptor, class C, group 5, member C)
- Gtf3c3 (general transcription factor IIIC subunit 3)
- Gucy1b2 (guanylate cyclase 1 soluble subunit beta 2)
- Hamp (hepcidin antimicrobial peptide)
- Hes6 (hes family bHLH transcription factor 6)
- Hmgcs1 (3-hydroxy-3-methylglutaryl-CoA synthase 1)
- Hmox1 (heme oxygenase 1)
- Hsd17b7 (hydroxysteroid (17-beta) dehydrogenase 7)
- Htatip2 (HIV-1 Tat interactive protein 2)
- Idi1 (isopentenyl-diphosphate delta isomerase 1)
- Ift54 (intraflagellar transport 54)
- Kctd5 (potassium channel tetramerization domain containing 5)
- Kctd6 (potassium channel tetramerization domain containing 6)
- Ldlr (low density lipoprotein receptor)
- Lepr (leptin receptor)
- LOC102555400
- Lratd2 (LRAT domain containing 2)
- Mbnl2 (muscleblind-like splicing regulator 2)
- Mbp (myelin basic protein)
- Mipol1 (mirror-image polydactyly 1)
- Mrpl47 (mitochondrial ribosomal protein L47)
- Msmo1 (methylsterol monooxygenase 1)
- Mvd (mevalonate diphosphate decarboxylase)
- Ndst1 (N-deacetylase and N-sulfotransferase 1)
- Ndufaf4 (NADH:ubiquinone oxidoreductase complex assembly factor 4)
- Nectin2 (nectin cell adhesion molecule 2)
- Nherf1 (NHERF family PDZ scaffold protein 1)
- Nr0b2 (nuclear receptor subfamily 0, group B, member 2)
- Nr1d1 (nuclear receptor subfamily 1, group D, member 1)
- Nsdhl (NAD(P) dependent 3-beta-hydroxysteroid dehydrogenase NSDHL)
- Pabpc1l2a (poly(A) binding protein, cytoplasmic 1-like 2A)
- Parp14 (poly (ADP-ribose) polymerase family, member 14)
- Pcsk9 (proprotein convertase subtilisin/kexin type 9)
- Pde4b (phosphodiesterase 4B)
- Pdia5 (protein disulfide isomerase family A, member 5)
- Pip4p2 (phosphatidylinositol-4,5-bisphosphate 4-phosphatase 2)
- Popdc2 (popeye domain cAMP effector 2)
- Ppat (phosphoribosyl pyrophosphate amidotransferase)
- Ppp1r10 (protein phosphatase 1, regulatory subunit 10)
- Pptc7 (protein phosphatase targeting COQ7)
- Pter (phosphotriesterase related)
- Rcan1 (regulator of calcineurin 1)
- Reps2 (RALBP1 associated Eps domain containing 2)
- Rnf8 (ring finger protein 8)
- Rtp3 (receptor (chemosensory) transporter protein 3)
- Scd (stearoyl-CoA desaturase)
- Scrn1 (secernin 1)
- Sdr39u1 (short chain dehydrogenase/reductase family 39U, member 1)
- Serpina7 (serpin family A member 7)
- Sh2d4a (SH2 domain containing 4A)
- Shank2 (SH3 and multiple ankyrin repeat domains 2)
- Shcbp1 (SHC binding and spindle associated 1)
- Slc1a4 (solute carrier family 1 member 4)
- Slc25a15 (solute carrier family 25 member 15)
- Sqle (squalene epoxidase)
- Srebf2 (sterol regulatory element binding transcription factor 2)
- Srsf5 (serine and arginine rich splicing factor 5)
- Srxn1 (sulfiredoxin 1)
- Tfcp2 (transcription factor CP2)
- Thoc5 (THO complex subunit 5)
- Timm9 (translocase of inner mitochondrial membrane 9)
- Tmcc3 (transmembrane and coiled-coil domain family 3)
- Tmem161b (transmembrane protein 161B)
- Tmem62 (transmembrane protein 62)
- Tnrc6a (trinucleotide repeat containing adaptor 6A)
- Tppp (tubulin polymerization promoting protein)
- Trib1 (tribbles pseudokinase 1)
- Trib3 (tribbles pseudokinase 3)
- Tsku (tsukushi, small leucine rich proteoglycan)
- Tstd1 (thiosulfate sulfurtransferase like domain containing 1)
- Txnrd1 (thioredoxin reductase 1)
- Uap1l1 (UDP-N-acetylglucosamine pyrophosphorylase 1 like 1)
- Vegfb (vascular endothelial growth factor B)
- Xbp1 (X-box binding protein 1)
- Zfp68 (zinc finger protein 68)
- Zfp704 (zinc finger protein 704)
- ZFP750
- Zfp958l1 (zinc finger protein 958 like 1)
- Zfpm1 (zinc finger protein, multitype 1)
